# icSARS CoV_24Hour_23365422_GSE33267

Organism: Homo sapiens
Source: Harmonizome dataset GEO Signatures of Differentially Expressed Genes for Viral Infections
Set type: virus perturbation
Association: gene-virus associations by differential expression of gene following viral infection
Measurement: gene expression by microarray

Increased expression (300):
GNL3, CORO1B, TCL1A, ABHD14B, ZC3H7A, BDKRB1, NR4A1, C19orf47, CCDC144BP, STARD4, ABCA1, LINC02897, TMEM109, MYO5B, XRN1, FCGBP, GPC5, PSMC4, IL23A, KRABD3, SP100, HSPB9, GUSB, ZFX, PRR11,
OXSM, FLRT3, SCLT1, YY1, PHTF2, XAF1, SSTR3, SPINK7, STAU1, TMEM196, PEX5L, SMTNL2, SLC35D2, SPON1, NKAP, EPS15L1, PTPMT1, LOC100507053, GLYATL2, IFIT3, MMAB, RHOJ, CIBAR2, PDCD2L, ROMO1,
MATN1-AS1, KBTBD6, RHOD, GGACT, PTX3, LIN7B, EXOSC5, NECAP2, ZBTB7B, PSTPIP2, ADORA1, ANKRD40, MOXD1, PCDH15, FAM151B, PMS2P4, EFR3A, OR2M4, CDY2A, KLC4, KRT78, IL6, SLC66A2, ATP1B4, SLC19A1,
RSPH3, PLA2G4C, MRPL58, PRMT2, RNF10, BMP2, PPARA, DMRT3, PPEF2, C20orf96, HOXC10, BCAR1, CNOT8, TRIM25, PNMA8B, NHLRC1, ZNF564, SRBD1, PHF20, C21orf58, HSD17B10, GNG2, PTPRR, GALNT2, BIRC2,
SLC4A4, AGFG2, SLFNL1, BACE1, AARSD1, FGD4, SLC23A1, VIP, TEX44, USP32P1, SACK1D, PLLP, HTRA1, DRC11, PSMA8, ZNF180, CCDC102A, NKIRAS2, KCTD19, IFT172, NLRP12, DPEP3, ST7, MITF, FIGLA,
SEMA4G, ZCCHC13, CLDN18, CHFR, ALAS2, GAFA1, UBQLN2, NSUN5, DDX19A, VEPH1, COL21A1, ATE1, SLF1, FAAH2, RPA2, PNLDC1, DOCK3, OR11L1, ANKRD13D, FLOT2, SNTG2, ANKLE1, H4C1, ZC3H12C, RAB22A,
PLN, USP18, CCDC166, RUSF1, C18orf54, ZBTB7A, SSBP2, STAMBPL1, PVRIG, TIMM44, LOC643201, GRM1, SKP1, P4HTM, LRRC1, XDH, IL17B, CRYBA2, MAPK10, SPTBN1, GCFC2, PRKCD, ABCA5, SLC25A30, HMMR,
ASH1L-AS1, NPAS1, QPCTL, RBM46, KICS2, ZCCHC9, PART1, IFT56, RHEBL1, CUL1, APMAP, LCORL, LPP, MT2A, WNK3, NAPEPLD, LSM12, GLOD4, XKR4, C2orf81, GPATCH4, WAPL, GK2, NOP10, HTATSF1,
RUVBL2, DCLK3, LCMT2, MUC13, TDRD6, RDH16, AMDHD1, MTMR9, DEK, LRRC15, TCIM, MAGEA11, THAP3, CREB3L4, USP37, ANAPC2, TBC1D22A, CRELD2, PAXIP1, STMN2, MISFA, CNOT12, PHKB, KEAP1, NEXN,
FOXRED2, PKM, HOXA2, RBBP8, MSMB, MTHFD2L, JPH4, DHX57, STAC3, COA1, TJP3, GLYCTK, SAP30BP, DOCK1, ABHD5, UCHL1, CSN1S1, PRDX1, RNASE10, TICAM2, TMX1, RILPL2, GBA2, GFM2, KPNA3,
MAP2, SREBF1, TBCB, MTA2, ORMDL3, CA6, DTNBP1, CIAO1, COMP, PTP4A3, GPATCH3, SPCS1, PRSS58, FAM124B, CEACAM5, KLHL27, TMEM154, NDUFV2, EMC6, MSH5, APIP, MYO1F, KCNN1, CA1, FAM193A,
RPL24, ZC3H15, TOMM20L, HIBADH, SEMA4B, NAA16, CTNNBL1, GMPR2, CLEC7A, GDF15, CADM2, BST2, KDM3A, HS2ST1, EIF4E2, PIP4K2A, YTHDF2, SMU1, MTHFSD, PRKAA1, SPINK1, KRT17, EFCAB11, SAMSN1, GYG1

Decreased expression (300):
PDE6D, SLC1A4, HDDC2, PPP2R2B, MIF, TNNI1, SLC66A1LP, SREK1, CIB2, EPHX2, NACA2, TMEM230, SEC22C, STAC2, CP, TAB1, HTR3C, ERICH6B, HLA-DOB, TGIF1, OR7C2, SSBP3, KIF3A, CRH, SLC10A6,
GP1BA, KRT34, SEPTIN11, CHRNB2, LRRC46, RPL31, PPHLN1, NEU3, CCNG1, PUM2, ERP27, CLEC12B, MYRIP, C4orf36, LTC4S, BBS10, MAPKAPK2, TLE2, OR10A3, BOLA3-DT, ADH7, ALKBH5, RALB, NPHP4, RPL12,
BLOC1S5, CD72, TSPOAP1, TUSC3, PDE4B, ACP2, BCAP31, TRAPPC2L, TCEANC, GLRA1, PTGR1, CTRL, HDLBP, OLIG2, CFHR5, DGKA, ATP7A, PARP11, RHBDF2, TBL1X, WSCD2, CXCL16, FOXO1, HSPBP1, NT5C,
MDP1, CTSA, MAGOH, TRAF3, ARHGEF25, GUCA1B, CSPG4P1Y, CALM2, ENDOU, LDAH, PTER, KLF1, HRK, MX2, SYT13, PATL2, FBRS, ZNF205, APOH, LNPK, SLC13A5, MRPS10, SH2D4B, PHACTR2, ANKRA2,
GPRC5C, ABCF2, OR2AG2, P2RX5, LIX1, SRM, LOC100131232, SAR1A, RBM20, COPB1, CTTN, MYO1A, SLC12A2, FAM162A, SNRPE, MACROH2A2, FUCA1, ACTN1, GLRX, PROK2, GALR1, THAP2, RBFOX2, TPP1, HEBP1,
NEURL4, SLC22A1, CA12, MPEG1, ZIC2, COG6, LOC728637, COX8A, ASB12, GLP1R, IPO5, SAXO6, ZFYVE9, DACH2, SNORA28, VAX1, PPM1G, SLC16A5, GHSR, CNIH2, FAM171B, GRM2, NAV2, FKBP2, KIF5A,
H1-5, ABI3BP, OR8A1, SACK1A, SLC7A7, PKLR, FBXO48, SP140L, RNF7, USF2, ENTPD1, ZNF729, SH2B2, TTLL4, LMBRD2, BIK, LGALS9, FERD3L, PRPF19, ORAI2, ARHGDIG, DHH, USP13, TSTD2, LOC727944,
MPP4, SHH, OR5L2, TRMT2B, RYR3, ZCRB1, MRPL15, MAPK8IP3, ENHO, SIPA1L3, MEDAG, ASIC1, CDC42, REXO4, SERHL2, CFAP107, MAT2B, SEPTIN4, ATP5PB, UQCRHL, USF1, PIK3C3, FBLL1, ACADSB, ARL11,
NTPCR, GABBR2, PPARG, VCX, CD70, ZBTB9, RAD51C, NUP85, FZD4, THOC6, SNORD20, NME7, TTC39C, APH1A, HAGH, CMTM2, ADCY5, KCNK17, TAF5, UNC5C, LINGO3, RAB34, NABP1, GCN1, CATSPER4,
RHBDD1, STX16, FCER1G, NTHL1, OBSCN, KANSL3, USP51, GP1BB, SLC13A4, EPHX1, HNRNPF, TXNRD2, SMN1, RAD21, C4BPA, FAM78A, NBAS, HSD17B1, PSAPL1, SLC35B1, CHIC1, REX1BD, TSC22D3, PPARGC1B, FAM32A,
VRK1, FAM161A, TENT5C, DHX30, MORN2, DSC1, FBF1, SULF2, PHF5A, TTC34, MAGT1, RUMY4, BAHD1, OR2C1, EHBP1, HEXB, ZFP14, NEK6, IGSF9, PUS1, B3GAT1, SIGLEC1, FGD5-AS1, RASL11A, CIMAP1D,
SPRY1, CSTA, PSMD8, ARHGEF11, TACR2, GEM, IFIH1, RIOX2, PLS1, CCKAR, CEACAM20, VCL, SLC2A6, CFAP65, LOC91450, ING3, GAB2, IL9R, CRLF3, PRKAR2B, OR7G3, SNHG5, KHDRBS2, FSD2, GTF3C2

Study: GSE33267
Link: http://www.ncbi.nlm.nih.gov/geo/query/acc.cgi?acc=GSE33267
